CRCGN014_HEPG2_3H:F12
Homo sapiens, Harmonizome dataset Carcinogenome Chemical Perturbation Carcinogenicity Signatures

(1s,2s)-2-(1-methyl-2-oxohydrazino)-1-phenyl-1-propanol 19.98 um perturbation at 3 h in HEPG2 (Carcinogenome)

Set type: small molecule perturbation
Association: gene-small molecule perturbation associations by differential expression of gene following small molecule perturbation
Measurement: gene expression by L1000 assay

Increased expression (31):
- MLLT11 (MLLT11 transcription factor 7 cofactor)
- ABCC5 (ATP binding cassette subfamily C member 5)
- STIMATE (STIM activating enhancer)
- CHMP6 (charged multivesicular body protein 6)
- MYLK (myosin light chain kinase)
- CSK (C-terminal Src kinase)
- PPARG (peroxisome proliferator activated receptor gamma)
- IDE (insulin degrading enzyme)
- NUDT9 (nudix hydrolase 9)
- MOK (MOK protein kinase)
- UBE2A (ubiquitin conjugating enzyme E2 A)
- DYNLT3 (dynein light chain Tctex-type 3)
- ADAM10 (ADAM metallopeptidase domain 10)
- CYCS (cytochrome c, somatic)
- GPATCH8 (G-patch domain containing 8)
- CDC45 (cell division cycle 45)
- ICMT (isoprenylcysteine carboxyl methyltransferase)
- PARP2 (poly(ADP-ribose) polymerase 2)
- TEX10 (testis expressed 10)
- TLR4 (toll like receptor 4)
- RPS6KA1 (ribosomal protein S6 kinase A1)
- GPER1 (G protein-coupled estrogen receptor 1)
- LY6D (lymphocyte antigen 6 family member D)
- MCUR1 (mitochondrial calcium uniporter regulator 1)
- SLURP1 (secreted LY6/PLAUR domain containing 1)
- ITGAE (integrin subunit alpha E)
- SSBP2 (single stranded DNA binding protein 2)
- ALDH3A1 (aldehyde dehydrogenase 3 family member A1)
- MYH2 (myosin heavy chain 2)
- SRC (SRC proto-oncogene, non-receptor tyrosine kinase)
- SPINK5 (serine peptidase inhibitor Kazal type 5)

Decreased expression (22):
- CNDP2 (carnosine dipeptidase 2)
- CCNB2 (cyclin B2)
- IARS2 (isoleucyl-tRNA synthetase 2, mitochondrial)
- TRIB3 (tribbles pseudokinase 3)
- NT5DC2 (5'-nucleotidase domain containing 2)
- LDHD (lactate dehydrogenase D)
- DNAJA3 (DnaJ heat shock protein family (Hsp40) member A3)
- TARBP1 (tRNA guanosine 2 -O-methyltransferase TARBP1)
- CDC25B (cell division cycle 25B)
- EIF5 (eukaryotic translation initiation factor 5)
- ZNF586 (zinc finger protein 586)
- PECR (peroxisomal trans-2-enoyl-CoA reductase)
- FGFR4 (fibroblast growth factor receptor 4)
- GNAS (GNAS complex locus)
- SNX11 (sorting nexin 11)
- NRIP1 (nuclear receptor interacting protein 1)
- OXA1L (OXA1L mitochondrial inner membrane insertase)
- EXT1 (exostosin glycosyltransferase 1)
- AZGP1 (alpha-2-glycoprotein 1, zinc-binding)
- HSPA8 (heat shock protein family A (Hsp70) member 8)
- CHERP (calcium homeostasis endoplasmic reticulum protein)
- DERA (deoxyribose-phosphate aldolase)
